Gene list: Vitamin K4_RPMI-7951
Species: Homo sapiens
Database: Harmonizome dataset Tahoe Therapeutics Tahoe 100M Perturbation Atlas
Description: Vitamin K4 perturbation in RPMI-7951 cell line (Tahoe Therapeutics)
Set type: drug perturbation
Association: gene-drug perturbation associations by differential expression of gene following drug perturbation
Measurement: gene expression by RNA-seq

Increased expression (100):
- STC1 (stanniocalcin 1)
- VEGFA (vascular endothelial growth factor A)
- B2M (beta-2-microglobulin)
- CD44 (CD44 molecule (IN blood group))
- MT2A (metallothionein 2A)
- TGM2 (transglutaminase 2)
- SPARC (secreted protein acidic and cysteine rich)
- CEMIP (cell migration inducing hyaluronidase 1)
- NPAS2 (neuronal PAS domain protein 2)
- PALM2AKAP2 (PALM2 and AKAP2 fusion)
- ASPH (aspartate beta-hydroxylase)
- AFAP1 (actin filament associated protein 1)
- PHC2 (polyhomeotic homolog 2)
- VIM (vimentin)
- WWTR1 (WW domain containing transcription regulator 1)
- HMGA2 (high mobility group AT-hook 2)
- MSN (moesin)
- SMAD3 (SMAD family member 3)
- CTNNB1 (catenin beta 1)
- POTEF (POTE ankyrin domain family member F)
- ATP2B1 (ATPase plasma membrane Ca2+ transporting 1)
- HPCAL1 (hippocalcin like 1)
- DOCK5 (dedicator of cytokinesis 5)
- FAM20C (FAM20C golgi associated secretory pathway kinase)
- NAV2 (neuron navigator 2)
- TBC1D5 (TBC1 domain family member 5)
- PTPN14 (protein tyrosine phosphatase non-receptor type 14)
- KMT2E (lysine methyltransferase 2E (inactive))
- TMF1 (TATA element modulatory factor 1)
- HIF1A (hypoxia inducible factor 1 subunit alpha)
- SPRED1 (sprouty related EVH1 domain containing 1)
- CDCP1 (CUB domain containing protein 1)
- CDK19 (cyclin dependent kinase 19)
- HSP90AB1 (heat shock protein 90 alpha family class B member 1)
- MKI67 (marker of proliferation Ki-67)
- SSH1 (slingshot protein phosphatase 1)
- DGKD (diacylglycerol kinase delta)
- DHRS3 (dehydrogenase/reductase 3)
- TXNRD1 (thioredoxin reductase 1)
- ASPM (assembly factor for spindle microtubules)
- RPS17 (ribosomal protein S17)
- KYNU (kynureninase)
- RPS13 (ribosomal protein S13)
- RPS6 (ribosomal protein S6)
- HLA-B (major histocompatibility complex, class I, B)
- DSCAM (DS cell adhesion molecule)
- ZNF148 (zinc finger protein 148)
- MYH9 (myosin heavy chain 9)
- CENPF (centromere protein F)
- PLEKHA4 (pleckstrin homology domain containing A4)
- FNDC3A (fibronectin type III domain containing 3A)
- SVIL (supervillin)
- PTK2 (protein tyrosine kinase 2)
- WDPCP (WD repeat containing planar cell polarity effector)
- RB1CC1 (RB1 inducible coiled-coil 1)
- SCLT1 (sodium channel and clathrin linker 1)
- ZBTB20 (zinc finger and BTB domain containing 20)
- FLNB (filamin B)
- DDX60L (DExD/H-box 60 like)
- SKAP2 (src kinase associated phosphoprotein 2)
- CENPE (centromere protein E)
- IGF2BP3 (insulin like growth factor 2 mRNA binding protein 3)
- NRIP1 (nuclear receptor interacting protein 1)
- PDE10A (phosphodiesterase 10A)
- STK4 (serine/threonine kinase 4)
- AVL9 (AVL9 cell migration associated)
- SRSF4 (serine and arginine rich splicing factor 4)
- TFPI2 (tissue factor pathway inhibitor 2)
- SUPT5H (SPT5 homolog, DSIF elongation factor subunit)
- LRRFIP1 (LRR binding FLII interacting protein 1)
- KIF4A (kinesin family member 4A)
- ANGPTL4 (angiopoietin like 4)
- RASSF8 (Ras association domain family member 8)
- RLIM (ring finger protein, LIM domain interacting)
- SMOX (spermine oxidase)
- CNBP (CCHC-type zinc finger nucleic acid binding protein)
- GIGYF2 (GRB10 interacting GYF protein 2)
- ELF2 (E74 like ETS transcription factor 2)
- GSK3B (glycogen synthase kinase 3 beta)
- CALM2 (calmodulin 2)
- TPM3 (tropomyosin 3)
- MBD5 (methyl-CpG binding domain protein 5)
- ARL6IP1 (ARL6 interacting reticulophagy regulator 1)
- EIF1 (eukaryotic translation initiation factor 1)
- BRAF (B-Raf proto-oncogene, serine/threonine kinase)
- TAF1 (TATA-box binding protein associated factor 1)
- OSMR (oncostatin M receptor)
- ANLN (anillin, actin binding protein)
- PHC3 (polyhomeotic homolog 3)
- TNIP1 (TNFAIP3 interacting protein 1)
- STAT3 (signal transducer and activator of transcription 3)
- PHF3 (PHD finger protein 3)
- TOP2A (DNA topoisomerase II alpha)
- COG5 (component of oligomeric golgi complex 5)
- CSNK1G1 (casein kinase 1 gamma 1)
- PTPN12 (protein tyrosine phosphatase non-receptor type 12)
- MX1 (MX dynamin like GTPase 1)
- SP3 (Sp3 transcription factor)
- ITGB1 (integrin subunit beta 1)
- GRAMD1B (GRAM domain containing 1B)

Decreased expression (100):
- FN1 (fibronectin 1)
- COL1A1 (collagen type I alpha 1 chain)
- HSPA5 (heat shock protein family A (Hsp70) member 5)
- CDH13 (cadherin 13)
- ABL2 (ABL proto-oncogene 2, non-receptor tyrosine kinase)
- COL6A2 (collagen type VI alpha 2 chain)
- PLOD2 (procollagen-lysine,2-oxoglutarate 5-dioxygenase 2)
- TRIO (trio Rho guanine nucleotide exchange factor)
- SERPINE1 (serpin family E member 1)
- HSP90B1 (heat shock protein 90 beta family member 1)
- RAB7A (RAB7A, member RAS oncogene family)
- MYOF (myoferlin)
- ANXA2 (annexin A2)
- KCNMA1 (potassium calcium-activated channel subfamily M alpha 1)
- GRB10 (growth factor receptor bound protein 10)
- LOXL2 (lysyl oxidase like 2)
- COL5A1 (collagen type V alpha 1 chain)
- ITPR1 (inositol 1,4,5-trisphosphate receptor type 1)
- SPOCK1 (SPARC (osteonectin), cwcv and kazal like domains proteoglycan 1)
- MMP12 (matrix metallopeptidase 12)
- TENT5A (terminal nucleotidyltransferase 5A)
- CADM1 (cell adhesion molecule 1)
- FHIT (fragile histidine triad diadenosine triphosphatase)
- FNDC3B (fibronectin type III domain containing 3B)
- PFKFB4 (6-phosphofructo-2-kinase/fructose-2,6-biphosphatase 4)
- CXCL8 (C-X-C motif chemokine ligand 8)
- CD109 (CD109 molecule)
- WSB1 (WD repeat and SOCS box containing 1)
- PDIA3 (protein disulfide isomerase family A member 3)
- AHNAK (AHNAK nucleoprotein)
- ZEB1 (zinc finger E-box binding homeobox 1)
- MARCKS (myristoylated alanine rich protein kinase C substrate)
- KDM5B (lysine demethylase 5B)
- RBM39 (RNA binding motif protein 39)
- NDRG1 (N-myc downstream regulated 1)
- UBE2E2 (ubiquitin conjugating enzyme E2 E2)
- FBXO32 (F-box protein 32)
- TGFBI (transforming growth factor beta induced)
- SP100 (SP100 nuclear body protein)
- TMEM178B (transmembrane protein 178B)
- ADAMTS6 (ADAM metallopeptidase with thrombospondin type 1 motif 6)
- JUN (Jun proto-oncogene, AP-1 transcription factor subunit)
- PARP14 (poly(ADP-ribose) polymerase family member 14)
- DIP2C (DIP2 acetate--CoA ligase C (putative))
- TMSB10 (thymosin beta 10)
- H1-0 (H1.0 linker histone)
- MEF2A (myocyte enhancer factor 2A)
- ERO1A (endoplasmic reticulum oxidoreductase 1 alpha)
- GNAS (GNAS complex locus)
- RALY (RALY heterogeneous nuclear ribonucleoprotein)
- COL7A1 (collagen type VII alpha 1 chain)
- RND3 (Rho family GTPase 3)
- RAB1A (RAB1A, member RAS oncogene family)
- ZC3HAV1 (zinc finger CCCH-type containing, antiviral 1)
- ROBO1 (roundabout guidance receptor 1)
- FGFR1 (fibroblast growth factor receptor 1)
- GAPDH (glyceraldehyde-3-phosphate dehydrogenase)
- RYBP (RING1 and YY1 binding protein)
- LHFPL2 (LHFPL tetraspan subfamily member 2)
- SEC24D (SEC24 homolog D, COPII component)
- NHS (NHS actin remodeling regulator)
- HNRNPA2B1 (heterogeneous nuclear ribonucleoprotein A2/B1)
- FBN1 (fibrillin 1)
- EXT1 (exostosin glycosyltransferase 1)
- ZHX2 (zinc fingers and homeoboxes 2)
- RBMS3 (RNA binding motif single stranded interacting protein 3)
- TMEM263 (transmembrane protein 263)
- AFF4 (ALF transcription elongation factor 4)
- GLS2 (glutaminase 2)
- IQCJ-SCHIP1 (IQCJ-SCHIP1 readthrough)
- EGFR (epidermal growth factor receptor)
- HDAC9 (histone deacetylase 9)
- FRMD4A (FERM domain containing 4A)
- SLIT2 (slit guidance ligand 2)
- COL1A2 (collagen type I alpha 2 chain)
- ARL4C (ARF like GTPase 4C)
- FBXO11 (F-box protein 11)
- RICTOR (RPTOR independent companion of MTOR complex 2)
- ZEB2 (zinc finger E-box binding homeobox 2)
- INHBA (inhibin subunit beta A)
- IER3 (immediate early response 3)
- NAV1 (neuron navigator 1)
- SQSTM1 (sequestosome 1)
- RAD51B (RAD51 paralog B)
- BZW2 (basic leucine zipper and W2 domains 2)
- GARS1 (glycyl-tRNA synthetase 1)
- MORF4L2 (mortality factor 4 like 2)
- BNIP3L (BCL2 interacting protein 3 like)
- XAF1 (XIAP associated factor 1)
- FUS (FUS DNA/RNA binding protein)
- IFRD1 (interferon related developmental regulator 1)
- DNAJC3 (DnaJ heat shock protein family (Hsp40) member C3)
- FMNL2 (formin like 2)
- P4HA1 (prolyl 4-hydroxylase subunit alpha 1)
- VCAN (versican)
- LMAN1 (lectin, mannose binding 1)
- UBR5 (ubiquitin protein ligase E3 component n-recognin 5)
- SPTBN1 (spectrin beta, non-erythrocytic 1)
- UBE2D3 (ubiquitin conjugating enzyme E2 D3)
- SEMA5A (semaphorin 5A)
